Organism: Homo sapiens
Source: Harmonizome dataset LINCS L1000 CMAP Chemical Perturbation Consensus Signatures
Set type: small molecule perturbation
Association: gene-small molecule associations by differential expression of gene following small molecule perturbation
Measurement: gene expression by L1000 assay

Increased expression (265):
NME1, TSN, MID1, TEAD1, SLC16A6, KRIT1, SNRPN, DDX18, PTPRK, ERH, SPATA7, ZNF226, NEK4, TCEAL1, MMP27, FPGT, CDC7, NPY6RP, HLA-DRB6, IKZF2, FGF4, MAN2B1, DCPH1, GINS1, STAM2,
DCAF13, C10orf88, RARRES1, ZNF180, GLOD4, SSPN, PROS1, ZNF248, NETO2, VAMP4, POM121L9P, KLHL29, FKBP4, ZNF112, GPD2, TRAPPC13, H2BC5, ZNF23, PRELID3B, GLRB, SPTLC3, COL4A3, ASB13, ZNF395, MAD2L1,
ITPR1, BDNF, IGFBP7, PDSS2, CLGN, HNRNPH1, SHOX2, HBB, SUMO4, F12, CUL5, PHYH, GRM6, CNTN1, MATCAP2, GTPBP8, MINAR1, WNT16, SYNJ2BP, MET, ZNF623, PCLO, PSD3, ZNF107, IKBKB,
RAB8A, CYP2U1, NUDT6, LACTB2, ZNF45, NUP43, TRIM9, ARIH2, NGDN, EPPIN, SORCS3, ZNF639, RFNG, GATM, MEAF6, KCNJ3, BBS10, TYMS, CDC14B, AIMP1, NXT2, CDKN3, NHLRC2, CILK1, COX16,
ZNF484, TUBA1B, HLA-F-AS1, SMARCD3, RBM28, LHFPL6, NR2F1, TSPO, ZNF587, ST8SIA1, FGF20, ZNF14, ARHGAP29, CCDC30, FZD1, SH2D4A, GEMIN2, CLCN5, ZNF195, CDKN2C, C17orf75, ARHGAP5, GSTM4, SDHAF3, IFT22,
NLGN1, NBEA, FAM168A, SEC14L1P1, CKS1B, CCZ1B, ANAPC10, TTC12, APPL1, RPSA, ZP2, SLC5A4, CYB5R4, FAM76A, SNRPD1, ABCD3, LINC00339, PBK, PCMTD2, NME6, C1D, CENPX, TBC1D9, ZBTB20, LDLRAD4,
GIN1, METTL18, GSTT2, CEP112, ECT2, RIMS2, COA3, SLC4A7, HERC3, CERS6, TAS2R4, CCL7, HLA-DRA, ZMYND11, ITGB3BP, LYPLA1, MED31, PRPSAP1, LSM6, MAK16, GPR19, ACADSB, KCTD9, CPB1, CITED1,
ZFP30, AK4, FASTKD3, CSRP2, DUSP12, PCGF2, GDAP2, FAM114A1, LPAR1, NMT2, DGUOK, AIRIM, ANKEF1, GTF2H2B, TRPC3, ALDH3B2, PLAAT4, ENAH, BUB3, ANKH, PLAGL1, PAK1IP1, RANBP17, ZMYM1, MED7,
RPGRIP1L, RRAGB, PTPRG, ZNF268, DZIP1, DHX40, PPP1CB, NOL10, RSRC1, UTP11, ME1, MAGOHB, SCRN3, LRRC40, EREG, PCNP, CMPK1, RFPL3, NRIP3, NOVA1, HLA-DMA, WWC1, NFYC, RMND1, MRPS14,
YEATS4, RAE1, DLG3, CEP15, ZNF675, NPY2R, FBXL14, PLA1A, CDADC1, ARSJ, KRR1, SRI, SPOP, IFT70A, ZNF273, BLZF1, NR1H4, EYA1, FN3KRP, CLEC2D, MRS2, CROCCP3, GNAL, RBBP7, MYCBP,
TRMT61B, REST, PCNX4, ZNF562, THAP10, FANCI, UBA5, HTRA1, ADAT1, ZNF492, MOCS2, TNFRSF9, CNTN5, GPN1, SBSPON

Decreased expression (328):
SEM1, RAB35, PTCRA, TMEM59L, DAPK3, ADAMTS7, NFKBIL1, EVX1, AGPAT1, CLTB, GRAP, KCNC2, DDR1, CPTP, FFAR3, CRLF1, PITPNM1, EPN1, CLDN6, MYL7, MVD, ACTA1, PLEKHJ1, ACTN3, HAND2,
KIT, ZFAND5, LMNA, TAP2, ERF, CDC42EP2, SNPH, NDOR1, MFGE8, GJC2, TRPM4, SCARB1, BRSK2, MAG, YKT6, SH3BP2, MEF2D, KCNG2, SYT5, GHSR, ISOC1, SH3BP1, TBC1D17, DRD4, EFNA1,
SPTBN4, ST3GAL2, F11R, ICAM5, MEX3D, BOK, TCF15, FURIN, RPLP0, PLD3, CEP85, ELL, ZFAND3, MRTFA, CHRNE, PPP2R5D, ARID3A, HDAC5, SIX5, CTF1, CNMD, KCNAB3, PTTG1IP, CNNM2, PNMA3,
CCND3, PSD, TJP2, DTX3, JUNB, WNT7A, ZBTB7B, TONSL, SOX2, CHPF, TMEM132A, SRCAP, CCT3, COL4A2, KHSRP, APOBEC2, IGF2R, LIM2, SLC9A3, SRPK3, TNNC1, PLXNA3, PDZD7, RGS6, CAB39,
HEYL, MISP, MRM1, EHMT2, SGTA, EPRS1, CLPTM1, EMD, SNAPC2, LTA4H, DRC11, RFX1, ATG9A, MFNG, ZNF668, AGPAT2, FKBP2, YIF1B, NAB2, PLEKHO2, PRKCG, CUL3, NACAD, RPL30, PGBD5,
IL4R, AGPAT4, TNNC2, PSTPIP1, S1PR2, PITX3, CDA, CBX2, TNFRSF17, ROBO4, ISOC2, GNB2, LIPE, CUL7, CCDC9, HSP90B2P, NKX2-1, NHLH1, SERPINE1, STMN3, HRC, ATG13, MYCNOS, STK11, UNC93B1,
SIRT2, PPY, MPIG6B, EHBP1L1, BSG, GALNT2, PSIP1, GRK1, ANKRD2, CLIC3, RDH8, MYOG, GRIK5, CEP55, ZBTB22, OSBPL9, AIRE, CAMKV, GPR153, LFNG, KCNN3, TENM3, CDH15, ST6GALNAC4, CORO7,
HLA-B, PRRC2A, SLC18A2, TTR, CALY, NOX5, ATP13A2, CYP46A1, UBE2S, TMEM259, APC2, SLC25A28, PSKH1, MYOZ1, VEGFB, MVB12B, KDM2A, WNT6, TLL2, EMILIN1, AAMP, CORO1A, GP9, UCP3, MAPK8IP1,
NCLN, ARID3B, MYO1D, PLEKHM2, ABCD1, PRDX6, RHOBTB2, UBTD1, MYL11, HAPLN2, BYSL, RPL9, DBNDD1, GFRA3, DOK2, KLC2, SLC28A3, PDGFB, INS, KCNH4, NKX2-8, BMP6, CYTH3, ZNF106, MAPK3,
CDKN2D, MPPED1, CHRNB2, GLI1, TIE1, RAB21, ATF7IP2, CTDP1, PLXNA2, RNF122, SLC35C1, GSK3A, GCK, MAP2K2, RHAG, FGF18, MAN2A1, DAPK1, WNT4, NR5A1, MYL3, TRMT61A, CASR, LMO3, ULK1,
MSL3, CDC37L1, RPS13, MYH7, SLC15A3, PTPRS, RCC1, ZFTRAF1, PIN1P1, GADD45B, DNASE1L2, FZR1, THEMIS2, ZC3H13, PCDHA6, SAMD4B, APBB1, TYRO3, FNBP1, FZD8, FASTKD4, SLC12A9, MMP17, FOXRED2, PLEC,
MYO1E, HGFAC, TRIM27, GPR173, ADIPOR2, BBC3, NPPA, TAL1, MPI, MON1B, PRSS1, PAPSS2, CLN6, MAD1L1, ARF1, CCDC28B, CAPN10, TAP1, OGDH, GET1, ST14, ITGB3, AP2A2, PDIA3, KLK14,
PROC, SLC43A1, PCBP3, DNM2, DNASE1L1, GJA3, MORN1, TWF2, EEF2, LILRB3, STK25, CACNB3, GDAP1L1, ADGRE5, TRMT2A, RPL28, CTRL, LILRB2, TBKBP1, GDPD2, MXD4, RAB11B, PCDHB3, DNAH9, MIIP,
PAQR6, DOHH, RNF126

Set: BRD-K89992188
